Organism: Homo sapiens
Source: Enrichr library LINCS L1000 Chem Pert
Set type: genes differentially expressed after treatment with a drug or compound
Resource: https://clue.io/

Up-regulated or higher (24):
- APEH (acylaminoacyl-peptide hydrolase)
- ASGR2 (asialoglycoprotein receptor 2)
- BMP8B (bone morphogenetic protein 8b)
- C1orf56 (chromosome 1 open reading frame 56)
- CASC3 (CASC3 exon junction complex subunit)
- CNTNAP2 (contactin associated protein 2)
- CREBBP (CREB binding lysine acetyltransferase)
- CRLF3 (cytokine receptor like factor 3)
- DDB2 (damage specific DNA binding protein 2)
- DNAJC2 (DnaJ heat shock protein family (Hsp40) member C2)
- DNAJC4 (DnaJ heat shock protein family (Hsp40) member C4)
- DPYSL3 (dihydropyrimidinase like 3)
- EIF3B (eukaryotic translation initiation factor 3 subunit B)
- FOSL2 (FOS like 2, AP-1 transcription factor subunit)
- GATD3 (glutamine amidotransferase class 1 domain containing 3)
- IPO9 (importin 9)
- MLNR (motilin receptor)
- PMEPA1 (prostate transmembrane protein, androgen induced 1)
- PPP2R5D (protein phosphatase 2 regulatory subunit B'delta)
- RAB27A (RAB27A, member RAS oncogene family)
- SOX11 (SRY-box transcription factor 11)
- ZNF821 (zinc finger protein 821)
- ZNF83 (zinc finger protein 83)
- ZNF862 (zinc finger protein 862)

Down-regulated or lower (44):
ABCE1 ACSBG1 ACTL8 ADAMTS7 ALOX5 AMZ2 ANKRA2 ATF4 AVEN B3GALT1 BHLHE40 BTBD7 CA5BP1 CACNA1I CALHM2 CALU CASP10 CCL19 CCNC CENPS CEP68 CHD8 CR2 CRELD2 EPB41L2
FKBP4 GJB3 GOSR2 HTR5A KRT5 LHX1 LINC00115 MAPKBP1 MTERF3 NAXD NOTCH1 PMVK POLD4 PYGL RAP2A RNMT TLR5 TP53BP1 ZNF329

Gene set: CPC006 VCAP 6H-BRD-A41451487-160.0
